Organism: Homo sapiens
Source: Harmonizome dataset CMAP Signatures of Differentially Expressed Genes for Small Molecules
Set type: small molecule perturbation
Association: gene-small molecule associations by differential expression of gene following small molecule perturbation
Measurement: gene expression by microarray

Increased expression (100):
AADAC, ABHD2, ACACA, ADAM17, AKR1B1, ALDH7A1, APOC1, APOE, ARHGEF10L, ATXN2L, BAIAP3, BAZ1B, BRF2, BTN3A1, BTRC, C7, CAMKV, CBL, CCNT2, CCSER2, CD74, CDK3, COL3A1, COL7A1, CYP11A1,
CYP11B1, CYP17A1, CYP21A2, DLK1, EDA, FAM184A, FSTL3, GREM1, GSTA1, HIVEP3, HLA-DPA1, HOXA11, HSD3B2, IFI44L, ITGB2, KCNS3, KDM7A, KLHL20, KMT5A, LIMK1, LINS1, MAP7, MAPK8IP3, MATN3, MED22,
MLLT10, MXD4, MYH3, MYL10, NDP, NF1, NFIB, NFKBIB, NID2, NUP50, PAQR6, PBXIP1, PIK3CB, PRKAR2A, PTPN21, RAB31, RAB35, RAD51B, RARRES2, RGS10, RGS4, RXRA, S100A13, SCARB1, SELENOP,
SENP3, SENP6, SERGEF, SERPINA5, SLC3A1, SOD3, SPACA9, SPOCK3, SRPX2, STAC, STAR, SULT2A1, TBC1D22A, TCF12, THOC5, TMC5, TP53I11, TRAF2, TRMO, TSC22D3, UNC119, VAV2, ZFP64, ZNF589, ZNF609

Decreased expression (99):
LMCD1, HOXC8, TUBA3C, MMP13, BIRC3, HIRIP3, VEGFB, DLEU2, TPMT, F3, SMARCD3, CDC37L1, PAGR1, FBXW7, CNIH3, KCNJ2, USP27X, CNNM4, GPRASP1, ZNF426, RWDD2A, NBEAL2, PARP3, CPPED1, MYL5,
FCGRT, MMD, S100A3, USP32, GUF1, EFNA3, LITAF, TCTN1, OTUB2, FGF2, PTPRE, GPR176, DNAL4, ZNF197, NAG18, H2BC10, STX17, ODF2, PCBP4, ASH1L, PAFAH1B2, FOXC1, JUNB, CHST11, TENM1,
RHOBTB2, LINC00339, SLC1A3, ZNHIT2, DNAJC28, METTL16, H2AC17, DOCK1, NTHL1, EGF, BTF3P12, NOL12, GTPBP6, TMEM242, ZNF165, GSTCD, SCD5, ABHD8, DNAAF11, CNGB3, MAP3K20, CMAS, CST4, DBR1, KDM5C,
TNFRSF14, CAPN15, ZNF778, C9orf40, PPP1R26, RGS17, PLD2, SIX1, GPATCH2L, QTRT1, SRBD1, CCP110, BAG4, MAP3K2, NDRG4, OTUD3, POLR1HASP, HIRA, SDF2, MUM1, DLK2, EDC4, MAPK12, IFT54

Gene list: nifenazone-7314
